Neostigmine Bromide-40 mg/kg in Water-Rat-Liver-1d
Rattus norvegicus, Enrichr library DrugMatrix

Set type: genes differentially expressed in rat or human cells and tissues after a compound
Resource: https://ntp.niehs.nih.gov/drugmatrix/

Up-regulated or higher (347):
Samm50 Hadh Txn1 Rpl23 Mrpl30 C4bpb Nrep Fmc1 Mrpl28 Nudt7 Pxmp2 Baat Pah Hmga2 Calm2 Cct2 Pcca Cdkn3 Rps10 Eef1b2 Cldnd1 As3mt Mtch2 Bcap31 Serpina3c
Atp5mf Pdcd2 Acaa2 Sap18 Fgf9 Dph3 Rab38 Rps15 Cept1 Rps11 Pon2 Atp5mc1 Mmp14 Gnpnat1 Nptxr Polr2f Chmp5 Atraid Cnn3 Nqo1 Vkorc1 Clta Echdc2 Psma6 Usp18
Chrac1 Cpb2 C5h1orf210 Popdc2 Rps20 Sult1a1 Mgmt Idi1 Adh1c Pfdn5 Pop5 Nupr1 Fahd2a Mrpl41 Ang Akr1c14 Dus1l Tmem50a Txndc12 Ostf1 Ugt2b15 Pfdn1 Adora3 Apoa1 Plaat3
Eci3 Atp5f1c Apoa2 Rnf130 Vmp1 Rnf7 Atp5pb C18h18orf32 Tfam Pnp Vdac3 Mrpl15 Dusp11 Nme1 Psmb10 Rpl29 Bola3 Cmbl Eif2s2 Rab11a Mrpl42 Rida Ltap1 Mvd Ndufs6
Rnf139 Comt Coq3 Atp5po Echdc1 Cycs Ilk Hypk Mrps23 Ebpl Ywhah Ndufb7 Selenop Pecr Nubp1 Brk1 Timm10 Rpl35a Mrps28 Serpina10 Insig2 Hsd17b2 Uqcrc2 Sult2a1 Tyrobp
Mrps35 Cox14 Msrb1 RGD1561181 Dstn Cnih4 Smim7 Sub1 Ran Erlin1 Tpt1 Mrps14 Plac8 Acat1 Zc3h15-ps3 Commd6 Anxa1 Aif1 Ugp2 Hsbp1 Rbis Lactb2 Os9 Irf7 Sdf4
Cyp3a18 Npc2 Psmc2 Bkgd Apoc1 Spcs3 Urod Etfb Grpel1 Cyp2e1 Tmem14c Nme2 Ehhadh Psma2 Sdhd Mrpl18 Rnaset2 Dnajc12 Cd302 Rbp1 Pnrc2 Nlgn2 Atp5f1a Enpp3 Fth1
Gtf2h5 St3gal6 Babam2 Rps17 Serpina7 Rpsa Acadl Hsd17b6 Sec11c Cox7b Tm4sf4 Mrpl32 Mbl1 Snx2 Tram1 Hnrnpk Smim26 Timm13 Psme1 SULT1C1 Hsd17b10 Rab17 Fads2 Ciao2a Ube2l6
Memo1 Tacr1 Pdcd6ip Ctbs Ndfip1 Rpl32 Dram2 Hspe1 Chchd3 Aadac Tbca Tmem256 Zfp260 Psma5 RGD1565157 Glrx3 Pdcd6 Nop10 Psmb4 Park7 Anapc11 Rpl12 Acadm Pgrmc1 Mrpl27
Hikeshi Psma4 Cyp2c6 Snrpel1 Glod5 Zfand6 Tubb4b Gsta2 Lipc Cela1 Rnase4 Abat Fh Prph Ndufa3 Ppcs Rps3a Ndufv2 Psmb7 Scp2 Gsta3 Bola1 Urah Ndufs2 Cox5a
Mrpl21 Itpa Phpt1 Snrnp25 Rps5 Mrpl16 Ggh Ndufb5 Osgin1 Cyp51 Selenoh Decr1 Hprt1 Cib2 Psmb3 Spp2 Depp1 Ttn Kmo Phb2 Fabp1 Gadd45gip1 Cxcl9 Snw1 Chpt1
Ppa1 Mrps33 Stmn1 Naxd Ufsp2 Lyz2 Nedd8 Hnrnpm Glul Tmem150a Rps7-ps20 Fcna Cisd1 C5l1 Slpi Prdx1 Ptcd3 Cth Hmgb1 Uqcrh Gch1 RGD1564906 Rps19 Sephs2 Mrpl17
Rps6 Hacd2 Ndufb8 Cyp3a23-3a1 Dnajc15 Rab5if Asgr1 Cyp2c22 Rbbp7 Acly Adtrp Tars1 Hebp1 Eif2s1 Prdx2 Jtb Dctpp1 Actl6a C1galt1c1 Tmem208 Ndufa5 Tnfrsf9 C1h11orf58 Sod1 Btf3l4
Tm9sf2 Ywhae Fmo5 Tmem126a Selenof Nit2 Tgoln2 Fam162a Ccl6 Eif3h Serp1 Rnls Cmpk1 Rcl1 Timm23 Krcc1 Oas1k Alad Mgst1 Cdk1 Tmed2 G6pc1

Down-regulated or lower (253):
Abcb11, Abcc6, Abhd14b, Abhd8, Abi1, Acaa1b, Acads, Acadvl, Acox1, Acp2, Acsl1, Acsl4, Acy1, Adipor2, Agt, Ahcy, Ak3, Akr1a1, Akr1d1, Akr7a3, Alb, Aldh3a2, Ammecr1l, Ap2m1, Apoa5,
Apoe, Arap1, Asic3, Tat, Atp5f1d, Atp6ap2, Bri3, Bsg, C13h1orf115, C17h6orf62-ps1, C1qbp, C2, C3, C4bpa, Ca3, Canx, Carhsp1, Cavin3, Cdc42, Cdc50a, Cdo1, Cebpa, CES5, Cideb, Cldn3,
Clp1, Clu, Coa5, Col18a1, Copb2, Cops9, Copz1, Cp, Cpt1a, Creg1, Csad, Csrp1, Ctsc, Cxxc5, Cyb5a, Cyp1a2, Cyp2f4, Dab2ip, Ddx6, Degs1, Dgat2, Dhtkd1, Dio1, Dlc1, Dmgdh,
Dpm2, Dpys, Echs1, Eef2, Egfr, Ei24, Emc3, Enpp2, Ephx1, Ethe1, F10, Fads1, Fah, Fbp1, Fbxo9, Fmo1, Ftcd, Furin, G0s2, Gabarap, Gamt, Gbe1, Gc, Gckr, Gda,
Gdi2, Ghdc, Gjb1, Gk, Gne, Gnmt, Grhpr, Gstm1, Gstt3, Hacl1, Hal, Hao2, Herpud1, HSD3B, Hspa5, Ibsp, Ip6k1, Isca2, Itih3, Itih4, Katnbl1, Kcna2, Klf9, Kynu, Lamp2,
Lamtor2, Lcat, Ldha, Lman1, LOC100125365, LOC120101643, LOC685548, Lrp1, Lypla2, Macrod1, Map2k5, Marchf6, Mat1a, Mdfic, Mgat4b, Mpc1, Mpnd, Mrfap1, Mrps5, Mst1, Mtarc1, Mtarc2, Myd88, Myh9, Ncln,
Ndufs7, Nedd4, Nfatc4, Nfib, Nherf1, Ninj1, Nipsnap1, Nit1, Nr1h4, Nrbp2, Otc, P4hb, Pabir1, Pcbp1, Pck1, Pdia3, Pdia4, Peli1, Pemt, Pgap6, Pigr, Pitpnb, Pklr, Plbd2, Plg,
Plpp3, Pmpca, Pon1, Ppp1r3c, Ppp2r1b, Prdx4, Prkd3, Proc, Psmd11, Pttg1ip, Pxmp4, Rarres2, Reep6, Retsat, RGD1309362, Rnf10, Rpl10, Rpl18, Rpl39, Rpl6, Rps8, Rrp7a, S100b, Sar1b, Scarb1,
Selenbp1, Serpina11, Serpina3m, Serpina3n, Serpind1, Serping1, Serpini2, Sert1, Sft2d2, Sigmar1, Slc10a1, Slc22a1, Slc22a7, Slc25a10, Slc25a25, Slc25a30, Slc27a2, Slc37a4, Slc38a3, Slc6a13, Slco2b1, Smad5, Smpd1, Sparc, Srd5a1,
Stac3, Stap2, Stard10, Stat2, Stat3, Stt3b, Taldo1, Thada, Tln2, Tmbim6, Tmem176a, Tmem205, Trap1, Tsc22d1, Tst, Ube2b, Ube2z, Ubl3, Upb1, Use1, Usp38, Vamp4, Vegfa, Vtn, Wbp1l,
Wbp2, Xylb, Zfp36l1
